Organism: Homo sapiens
Source: ChEA3 benchmark signatures
Content: genes that go up after a single transcription factor is knocked out, knocked down or overexpressed (GEO study)

Genes (334):
UBC, DDX47, HNRNPAB, NDUFA10, HDAC2, CIAO2B, GMNN, RPL35A, RPS27A, TMEM14B, QPCT, POLR2G, RPLP2, ZFAND6, XRCC6, HMGN3, CD2AP, TUBB4B, GTF2H5, NDUFAF3, RPLP0P6, UQCRH, LINC00623, RPS29, PSMB4,
TIMCC, CD63, ADNP, DLD, CKAP2, KIF18B, PSMA5, SPINT2, CYBA, FTH1P5, MRPL3, SNRPB2, NAE1, B2M, HNRNPA2B1, PRDX1, KIF20A, HOXA10, ILF2, CLIC1, HEXB, HNRNPA1P10, VIM, CCNB2, EIF2S2,
ATF4, SOD1, PSMA7, SHLD2, F2RL1, LPGAT1, ATP5PB, RPL24, CTNNB1, STIP1, UBB, ERH, RPS26, ATP6V1G1, HADHB, MAD2L1, MOXD1, RHOB, PMF1, COA3, CETN3, HSD17B11, GABARAP, GOT1, EEF2,
RPS2, GSTO1, VBP1, HSPD1, TBPL1, MAP1LC3B, DCTN3, GSTA4, VDAC2, SSR4, UBE2E3, PTGES3, RAB9A, HNRNPK, ATP5MF, FKBP3, PSMB3, LANCL1, GPX4, CCNB1, SNRPC, PNRC2, GLRX, RPL36, DCTN6,
SGCE, RPS19, ATP5PO, EEF1A1P9, MTHFD1, ANXA2, SNRPF, HNRNPA1L2, KIFC1, HMGB3, MMADHC, RPL26, TOMM7, TMEM147, ATP5MC3, RETREG3, RPL22, RPL7, IMPDH2, CCNG1, PBK, ATP5MC2, DNAJC7, RPS16, RPSA,
KARS1, NME1-NME2, RPL10, HNRNPR, UQCRC2, LIMS1, MAEA, RPL18AP3, ACE2, OGT, FTL, NDUFC2, ARPC5, PLS3, CHMP1B, PAPSS1, ACAT2, MPC2, PTMAP5, FDFT1, COX6C, EIF3E, THAP12, IMMT, DNA2,
GLA, TMSB10, EEF1B2, OAZ1, NDUFB6, CAPZA2, RPS9, FAM168B, GOLPH3, CACYBP, SUB1, PDIA3, HEY1, NAA50, PCBD1, RPS15, GHITM, MGST3, NDUFS6, UCHL1, STK26, ETFA, MORF4L1, SUMO2, XPO1,
NUSAP1, OSTM1, CBX1, TMEM106C, ITGB3BP, DEK, COMMD8, RPS25, ATP5PD, TUBB3, NUTF2, RPL32, CD164, STRAP, DSP, EIF4A2, TMEM165, RPL18, RTCB, PLP2, RAN, SNRPD3, CTPS1, NDUFB2, NARS1,
TMSB4X, CNIH4, CRYZ, RPS13, SSR1, TMCO1, RPL37, G3BP1, STOML2, DDRGK1, ITM2B, RSL24D1, RPL7A, SEC61B, ATIC, FMR1, AARS1, MYL6, ODC1, DNMT1, RPS11, POLR2L, PIGP, PSMC2, RNF11,
COX17, RPA3, TRMT5, TMBIM6, RPL6, RPL31, CSRP2, SNX3, DDOST, SYPL1, TMEM59, SRSF2, SNRPD2, EIF3H, SF3B5, FAU, RPS12, LSM8, PFDN2, MRPL33, ATP5F1E, RPS14P3, ZNF207, RPL36AL, COX6A1,
TRAM1, HLA-DMB, GNG10, RPL26L1, ATP5IF1, HNRNPC, NEFL, POLR2J, HSP90AB1, UQCR11, SEC31B, ARF1, NDUFB3, SELENOF, RPS3A, PDLIM1, HNRNPF, LAPTM4A, RPS20, SERINC1, MYL12B, SAT1, SSR2, OXCT1, NDUFA1,
RBBP4, DSG2, NACA4P, EPCAM, COPS6, PRC1, NDFIP1, DAP3, PSMD8, PSMG2, ADD3, SKP1, JPT1, H2AZ1, RHOA, EMG1, TUBB, RPL35, HSPE1, GTF2B, DCP2, DYNLRB1, TSPYL2, NUDT3, BASP1,
PSMA4, MPDZ, ANXA5, AIFM1, XPO7, TMEM230, ISOC1, DAD1, PCLAF, C1QBP, ENAH, RAP1A, TXNRD1, HLA-DPB1, UQCR10, IARS2, UBE2S, DYNLL1, NME1, MIR21, TRIM28, HINT1, PGRMC1, PPP1R8, PRDX4,
RBM15, TOP2A, PDIA6, RPL41, MIR1244-3, TMED7, RPL36A, UCHL3, RPL12

Experiment: HNF1B OE HUMAN GSE3308 CREEDSID GENE 280 UP
